Organism: Homo sapiens
Source: CM4AI KOLF21J CRISPRi Gene Perturbation Atlas, Harmonizome

Up-regulated genes (238):
ABL2, ACTL10, ADORA3, AGR3, AGTR1, AIPL1, ANKFN1, ANKS6, ANXA1, ANXA9, APOBEC4, APOLD1, APTX, ARMC8, ARMH2, ARSI, ASPDH, ATP5MG, AXDND1, BDKRB1, BEX1, BMI1, C11orf91, C1orf105, C5orf46,
C9orf152, CACNA2D4, CACNG3, CAPN14, CCDC152, CCDC166, CCDC198, CCNI2, CCT6A, CD274, CD79A, CD80, CDC20B, CDC42SE2, CDYL, CEP19, CFAP206, CFAP276, CFHR4, CFI, CH25H, CHAT, CHRDL2, CHRM4, CHRNA6,
CILK1, CIMIP6, CLCA2, CLDN9, CLEC2A, CLEC4C, COPS2, CPSF1, CROCC2, CRYGA, CSAG2, CSTA, CXCL12, CXorf65, CYP2C19, CYP4F12, DCAF4L1, DEFB107B, DLX4, DNAAF6, DOCK3, DUSP10, EDN3, EML2, ERCC8,
EVPL, FAM131C, FARP1, FGF23, FGR, FLCN, FYB1, GALNT9, GART, GATA1, GBP1, GDPD3, GH2, GIPC3, GNAT3, GPAT2, GPR21, GPR6, GSG1L, GUCY1A1, GZMM, H2AC19, H3-5, H4C15, HBA2,
HES3, HGD, HMX3, HOXC13, HPX, HSD3B7, HTRA4, IFI6, IGF2BP1, IL23R, IL4, IP6K3, IRGQ, ITGA10, ITGA8, KCNA6, KRT17, KRTDAP, LCN12, LGALS2, LGSN, LHX2, LHX5, LIMS3, LOX,
LRRC19, LRRC43, LRRC75A, LTK, LY96, MAPKAPK3, MB, MEIG1, MEIS1, MEP1A, METTL17, MMP12, MS4A15, MYBPC1, MYH7, NAALADL1, NANOS3, NIM1K, NKX6-1, NKX6-2, NOD2, NOX3, NR1H4, NUFIP2, OPRM1,
OR10AG1, OR13C3, OR14A2, OR1B1, OR1K1, OR52H1, OR5A2, OR6J1, OR9A4, OSGIN1, PANK4, PAX3, PCDHA3, PCDHB9, PCDHGB3, PDE6A, PDIA6, PDYN, PLA1A, PLCH2, PLGLB1, PLIN1, PNLIPRP2, POM121C, PRG2,
PRH2, PROZ, PRPH, PRR4, PRRT1B, PTCRA, QRFP, RAB5B, RAET1E, RBBP8NL, RBMXL2, RBP2, RERGL, RHEX, RHOG, RNASE7, RNF130, RNF222, RSPH10B, RSPO2, SAA1, SCNN1B, SEC14L4, SEPHS1, SERPINA5,
SERPINB8, SIX4, SLC22A9, SLC34A3, SLC5A7, SLC5A9, SLC6A4, SMIM38, SOSTDC1, SOX30, SPACA7, SPRR1B, SRA1, SRRM1, STPG3, STRA8, SULT6B1, TAF1B, TBPL2, TBX3, TCL1B, TET3, TEX13B, TMEM132D, TMPRSS12,
TRIM15, TSPAN5, TTC28, UMOD, VAMP1, WDR46, WDR87, ZIC4, ZNF133, ZNF503, ZNF648, ZNF667, ZNF883

Silenced gene: SSNA1
